Set: Bmpr2 R899X mutation mouse GSE28043 sample 1736
Species: Mus musculus
Database: Enrichr library Gene Perturbations from GEO
Study: GSE28043
Set type: genes differentially expressed after knockdown, knockout, mutation or overexpression of the named gene
Resource: http://www.ncbi.nlm.nih.gov/geo/

Up-regulated or higher (215):
9330159F19Rik, Adm2, Ahr, Aim2, Ak4, Akr1c14, Akr1c18, Aldh1l2, Angpt4, Angptl7, Ankrd29, Aplp1, Arhgef26, Atp1b1, B4galnt2, Bdh1, Bex4, Bhlhe40, Bmp4, Btc, C1qtnf7, Ca6, Card19, Cd74, Chchd10,
Chst12, Cldn15, Cldn2, Cldn34c1, Cox6a2, Crb2, Creld2, Crip1, Csdc2, Csf2ra, Cst9, Cstdc2, Cxcl10, Cysltr1, Ddx3y, Derl3, Dock8, Dpagt1, Dpysl5, Efna2, Lbp, Eif2s3y, Elovl7, Epha4, Ermp1,
Erv3, Eya2, Fcgr4, Fibin, Flt4, Fras1, Fxyd3, G530011O06Rik, Gjb3, Gm10670, Gm14305, Gm14430, Gm14434, Gm20747, Gm20806, Gm20809, Gm20815, Gm20831, Gm20852, Gm20854, Gm20865, Gm20917, Gpm6a, Guf1, H1f0,
Herpud1, Hid1, Hint3, Htra1, Hyou1, Ica1, Il18, Insig1, Itih2, Kcnab1, Kdm5d, Kifc3, Klhdc8a, Klhl30, Krr1, Krt14, Lfng, Lmo7, Loxl1, Lratd2, Lrrn4, Lrrn4cl, Ltbp4, Mal2, Map3k5,
Mbnl3, Mcub, Mfsd2a, Mgll, Mid1ip1, Mims2, Mmp13, Mmp2, Mmp23, Mtcl3, Mup6, Naip5, Ncf2, Ndnf, Ndrg1, Niban1, Nppb, Nt5e, Nupr1, Nxf3, Oasl1, Olfml2b, Olfml3, Or2y7, Or5m3b,
Or5m9b, Paqr3, Pawr, Pde3b, Pdia6, Pdk1, Pkhd1l1, Plxna4, Podxl, Potefam3a, Ppfibp2, Ppp2r5b, Prune2, Ptgs1, Rab6b, Rce1, Retreg1, Rhpn2, Rnf17, S100a4, S1pr5, Satb1, Sdf2l1, Sdr39u1, Serpind1,
Sfrp4, Spp1, Sh3rf2, Shroom3, Shtn1, Siglecg, Slain1, Slc16a3, Slc16a4, Slc40a1, Slc52a3, Slc68a1, Slco2a1, Sly, Smpd3, Snord115, Snord47, Snord49b, Snx32, Speer8-ps1, Spock2, Spon2, Srsy, Ssty2, Stbd1,
Sv2a, Syt5, Syvn1, Tagap, Tcim, Tfcp2l1, Tgm2, Thy1, Tmeff2, Tpcn1, Trf, Trmt112, Tspan15, Tspan7, Tspan8, Ttc9, Uchl1, Uty, Vat1l, Vill, Vmn1r-ps79, Vmn1r111, Vmn1r114, Vmn1r117, Vmn1r127,
Vmn1r132, Vmn1r139, Vmn1r142, Vmn1r143, Vmn1r149, Vmn1r151, Vmn1r152, Vmn1r157, Vmn1r158, Vmn1r93, Vnn1, Zdhhc2, Zfas1, Zfp772, Zfp809

Down-regulated or lower (385):
Cd80, Lifr, Ivl, Thbs1, Ifit1, Hspb7, Csgalnact1, Dennd2c, Marcksl1, Vegfc, Adm, Slc37a2, Ablim3, Kcnq5, Cpd, Gucy1a2, Slc5a8, Nhs, Agtr1a, Slc4a11, Ereg, Tnfrsf18, Ndn, Pik3r3, Svop,
Rgs2, Plcxd2, Klra5, Ripk3, Cap2, Prl8a2, Efs, Serpina3n, Arhgap36, Insyn2a, Prkg1, Mcam, Tnfrsf26, Folh1, Fam13a, Npas2, Ptgr1, Klra2, Snora28, Pdk4, Gvin1, Zfp142, Orc1, Pla2r1, Gvin4,
Vcan, Ggta1, Gabra4, Spc25, Cd44, Xlr3b, Gucy1a1, Colec12, Epb41l3, Hoxc8, Def6, Gvin2, Gnal, Ctla2b, Gbp4, Notch3, Ctsk, Trib2, Angptl2, Nipal1, Casp14, Pid1, St14, Serpina3f, Apbb1ip,
Adora2b, Khdrbs3, Mreg, Tmem45a, Stmn2, Pde7b, Tmtc3, Adamts2, Rbm38, Plek2, Clca1, Gda, Itga6, Ces2f, Gna15, Sh3kbp1, Klra19, Fabp4, Klra4, Apoe, Cadm2, Palmd, Arhgap31, Arhgap11a, Plekhn1,
Ca12, Nuak1, Scn3b, Fgf10, Cyp2r1, Itpripl1, Fam78b, Cndp2, Sh3yl1, Prrx1, Pcdh17, Trem2, Tnfaip3, Pax6, Gss, Tgtp1, Notch1, Stag3, Cpz, Disp2, Cnrip1, Plagl1, Ldhb, Gm4841, Arhgef4,
Lancl3, Ifi202b, Pm20d1, Dhdh, Kcnh7, Vegfd, Itga1, Fli1, Ebf1, Fgfr2, Camk1d, Steap3, Kank3, Adamts1, Hoxc10, Pros1, Tubb6, Gtse1, Nkx2-9, Ccp110, Trim21, Ano3, B3galnt1, Serpine2, Klra17,
Xist, Pidd1, Mybl1, Crct1, Il1rl2, Iigp1c, Prl2c3, Map1a, Hmgn5, Igfbp3, Jam2, Adamts9, Scarna17, Plac8, Trp53i11, Rprm, Osr1, Htr2a, Mmp15, Wdr76, Slfn5, Tcp11x2, Gimap9, Fam20a, Gas7,
Nrp1, Nynrin, Sema6d, Iigp1b, Prl2c5, Gldc, Pierce1, Serpina3h, Oprk1, Xk, Rapgef5, Ptprv, Mylip, Ppef1, Sox9, Apobec1, Rap2b, Grhl3, Npr1, Igsf9b, Cxcl13, Ccnf, Adgrl2, Fabp5, Ifit3b,
C77370, Sema3c, Cd109, Wdr35, Ces2g, Ctla2a, Mest, Vstm2a, Ephb2, Vsir, Etnk2, Tcaf2, Dock4, Arhgap20, Gsta3, Apcdd1, Scn1b, Defb1, Gpx3, Inpp5d, Dgka, Pla1a, Clca2, P4ha3, Nid2,
Ly6a, Trim7, Pabir2, Coro2a, Osmr, Nanos1, Hyal1, Inka2, Cyp2j6, Gdf6, Ckap2, Klhl6, Adcyap1r1, Cyfip2, Celf5, Itga2, Hand2, Zfp365, Ddias, Col18a1, Neto2, Reep1, Ces2e, Tec, C3ar1,
Mapk13, Tnc, Hmga1b, Klra22, Kcnj15, Pard6g, Nectin1, Dusp15, Alox5, Fgfbp3, Nexn, Dcxr, Hpse, Nes, Pam, Gbp9, Ptges, Serpinb10, C330024D21Rik, Nme4, Rhoj, Qpctl, Dsel, Cldn1, Klra20,
Fst, Rcan2, Has2, Srgn, Sesn2, Heph, H2-Eb1, Cpxm1, Igsf11, Mx2, Gbgt1, Samd5, Ly6c1, Nipal4, Tmem47, Serping1, Nid1, Plekhb1, Mir125b-1, Egr1, Prkaa2, Fez1, Rspo3, Dapk1, Nqo1,
Ptx3, Plec, Mab21l3, Grpr, Frzb, Ccdc3, Gabrb1, Reep2, Gvin-ps3, Pak1, Des, Lama4, Sfrp1, Pdgfra, Ltb4r1, Ccl2, Gm12250, Kdr, Anks1b, Gstm1, Hmgcll1, Gbp6, Ccl7, Tshr, Rragd,
Nav3, Zbp1, Eng, Lzic, Lrrc4c, Srgap1, Mme, BC023105, Sorbs2, Nr1h4, Shisa4, Gbp2, Aldh4a1, Zfp982, Tubb2a-ps2, Glp1r, Lcn2, Col12a1, Lhx9, Gclc, Il7, Axin2, Sbsn, Bmp8a, Irgm2,
5730471H19Rik, Slc1a6, Hebp2, Pitpnc1, Lrrc39, Fmnl2, Ppp2r2c, Zfp385a, Gbp11, Arrdc4, Sorcs1, Slc67a1, Tmem74, Gbp3, Epha7, H2-Ab1, Akap12, Irgm1, Ar, Ddit4l, Prelp, Serpinb2, Tubb2b, Gstm6, Slc2a9,
Acss3, Plpp3, Ms4a4d, Ces2b, Cox6b2, Ltb4r2, F3, Psmb8, Flvcr2, Chrm3
